Organism: Homo sapiens
Source: Enrichr library LINCS L1000 Chem Pert
Set type: genes differentially expressed after treatment with a drug or compound
Resource: https://clue.io/

Up-regulated or higher (79):
HEMK1 TGFB2 SIRT3 NREP CD84 UBE2C CALU AASS DUSP5 G6PC2 PTK2B ADCY2 COL1A1 TM4SF1 FBXL12 C11orf71 DPM2 RREB1 ZC3H7B ATP5MJ DICER1 LSM14A ARHGAP33 BEX4 CENPC
SYNGR3 HOMER2 OPRM1 DTX2 PPP2R5D FTSJ1 ZNF586 PPIA TGFBR2 TDRD3 HADHA COCH PPIL2 ARHGAP22 HSP90B1 FAIM AMDHD2 IGHM MOG ASIC2 PRCP BSPRY ABR TAFAZZIN CCDC59
CACNA1I CCR9 PSTPIP2 CNOT8 ADCYAP1 COG7 GRM1 CFH ATP1A1 FOXC2 CD44 AP2S1 SLC26A1 LYN NOX4 TBX10 IFNW1 GOLGA2 EN1 PLK1 HNF4G CCDC91 CNOT3 AURKA ARHGAP35
MELK C5 IFI44L CHD8

Down-regulated or lower (31):
- ABCA8 (ATP binding cassette subfamily A member 8)
- ALOX5AP (arachidonate 5-lipoxygenase activating protein)
- APRT (adenine phosphoribosyltransferase)
- BMAL1 (basic helix-loop-helix ARNT like 1)
- C6orf62 (chromosome 6 open reading frame 62)
- CA14 (carbonic anhydrase 14)
- CHIC2 (cysteine rich hydrophobic domain 2)
- COPB2 (coat protein complex I subunit beta 2)
- CSTF1 (cleavage stimulation factor subunit 1)
- DCAF6 (DDB1 and CUL4 associated factor 6)
- DIAPH1 (diaphanous related formin 1)
- EFCAB14 (EF-hand calcium binding domain 14)
- EHD1 (EH domain containing 1)
- ELK1 (ETS transcription factor ELK1)
- ENO1 (enolase 1)
- FOS (Fos proto-oncogene, AP-1 transcription factor subunit)
- GPRASP3 (G protein-coupled receptor associated sorting protein family member 3)
- HAVCR1 (hepatitis A virus cellular receptor 1)
- HLA-DRB6 (major histocompatibility complex, class II, DR beta 6 (pseudogene))
- HNRNPH2 (heterogeneous nuclear ribonucleoprotein H2)
- HNRNPL (heterogeneous nuclear ribonucleoprotein L)
- INO80B (INO80 complex subunit B)
- JMJD6 (jumonji domain containing 6, arginine demethylase and lysine hydroxylase)
- MIR9-1HG (MIR9-1 host gene)
- PIK3R3 (phosphoinositide-3-kinase regulatory subunit 3)
- TCEA2 (transcription elongation factor A2)
- TXNRD1 (thioredoxin reductase 1)
- ZSCAN12 (zinc finger and SCAN domain containing 12)
- ZSCAN16 (zinc finger and SCAN domain containing 16)
- ZYX (zyxin)
- ZZEF1 (zinc finger ZZ-type and EF-hand domain containing 1)

Gene set: CPD002 MCF7 6H-thimerosal-10.0
